Gene list: HYPOCHLOROUS ACID 24341 mouse GSE15457 sample 3382
Species: Mus musculus
Database: Enrichr library Drug Perturbations from GEO
Study: GSE15457
Set type: genes differentially expressed after treatment with a drug or compound
Resource: http://www.ncbi.nlm.nih.gov/geo/

Up-regulated or higher (307):
Dnmt3l, Lcn2, Psmd6, Srsf1, Jag1, 1200015M12Rik, Zranb2, Rpa1, Clec4d, Slc7a11, 2610005L07Rik, Lrrc8d, Mat2a, Acod1, Smyd4, Srrt, Msr1, Rnf183, Clec5a, S100a8, Zfc3h1, Dusp6, Srp68, Bloc1s5, Gm17586,
Rsad2, Esd, Casp1, Ppcs, Trp53rkb, Heatr3, Srsf2, Slc25a24, Serpinb2, Snord47, Cdc27, Ampd3, Psmd1, Hmox1, Polr2k, Panx1, Srxn1, Slc33a1, Rnf128, Nutf2, Niban1, Sgk1, Clec4e, Mgat2, H3c14,
S100a11, BC023969, Ptgr1, Pgd, Fbxo9, Zfp472, Itpripl2, Dcstamp, Tefm, Hspa13, Lix1, Glrx, Clint1, Sqstm1, Ppp4r1, Elp5, Igsf6, 9130221J17Rik, Cebpd, Tlcd3a, Zzz3, Rapgef2, Trappc8, Gmfb, Rab5c,
Ptger2, Abcc1, Ap4s1, Fkbpl, Tasp1, Clcn4, LOC100047604, Trpv2, Lbr, Stap1, Cxcl3, Prdx1, Gclc, Cdipt, Cd300lb, Cd69, Btbd19, Cd36, Sfpq, Slc40a1, Upp1, Lipa, Tnf, Serpinb9, Riok3,
Tbc1d23, Sik2, Treml4, Cds2, Ovca2, Utp20, Pphln1, Degs1, Dgcr8, H6pd, Npm1, Vamp7, Ptgir, Blcap, Hspa1b, Slc11a1, Akr1b8, Ptpmt1, E430024C06RIK, Tfb2m, Cptp, A630072M18Rik, 2700079J08Rik, Cebpa, 9530053H05Rik,
AI506816, Polr1b, 6820431F20Rik, Rab21, Slc17a6, Psmd5, Tfrc, Tubgcp4, Sgpl1, Keap1, Tnip1, Tex30, Sav1, Slc31a2, Csf3, Fosl1, Shtn1, Ifrd1, A130040M12Rik, Bzw1, Atpaf2, Pafah2, Mgst2, Nqo1, Eif2b3,
D16Ertd780e, Rmdn2, C78513, Pgap4, Alyref2, Procr, Slpi, Gabarapl1, Ikbkg, Pdpn, Abcc4, Rnf149, Hipk3, Alas1, Cyb5a, Prelid3b, Ap5b1, Serinc1, Por, Abitram, Slc23a2, Gpr84, Gng10, Gclm, Plaur,
Msn, Il1rn, Ptgs2, Cyba, Rgs19, G6pdx, Il6, Tomm5, Nptn, Urah, Abcb6, Mir22hg, Ncf2, Ugt1a10, Fcrl1, Tgoln2, Rab10, Rnf115, Extl2, Slc16a12, Serpinb12, Kctd12, Ddx3x, Gtf2e1, Chsy1,
Rrn3, Rab18, Nipa2, Cyb5d1, Smim3, Ank, Vmp1, Sar1b, Hif1a, Ubxn8, Fpgt, Prr13, Tbcel, Pdf, Ehd1, Hccs, Hdac1, Uso1, 3930401B19Rik, Gm19579, Creg1, Cndp2, Jade3, Ptpre, Dkc1,
LOC100044627, Tmem185b, Gstp1, LOC100504952, Nkiras1, Ifit1, Eea1, Slc48a1, Ccl2, Mlkl, Sec24d, Pip4p2, Chpf2, Gpr18, Gsr, Eaf1, Spink5, Ufd1, Serpine1, Setd1b, Prmt2, 2510009E07Rik, Cat, Nfkbiz, Ptbp3,
Bid, Calcrl, Bud31, Gm13363, Hmga2, Csde1, Slc66a1, Igf2bp2, Cxcl2, Polr1g, Lpar6, Akr1b1, Cmtm3, Parp12, Blvrb, Exoc3l4, Ptpn22, Ninj1, Serpinb6a, Acsl4, Mmp9, Sos2, Mib1, Caap1, Bend3,
Rpp14, Ppm1g, Ccl7, Snx9, Tshz1, Afp, Tmem70, Prkar2b, Otud6b, Socs3, Plxna1, Me1, Mettl4, Eif5, Clec4n, Nrp1, Cbr3, Rrp8, Hao1, Tnfaip2, Polr2b, Ptpn12, Tstd2, Crls1, Pdss1,
Gm13430, Layn, G530011O06Rik, Fabp4, Pwp2, Txnrd1, Yy2

Down-regulated or lower (293):
Cxcl16, E330020D12Rik, Lix1l, Angptl6, Bhlhe40, Klhl24, Klf4, P4ha2, Nectin2, Tmem176b, Lonp1, Focad, Tspan13, Slc25a23, BB166591, Itgb5, Oasl2, Ier2, Nelfe, Tdp1, Fbxl8, Miip, Rad54l, Ifi204, 3830408D07Rik,
Naglu, Rgs10, Haus4, Etv5, Tmem234, Gyg1, Epha2, Eno3, Dhx34, Fosb, Rab34, Neil1, AI413582, Pabir2, Aldh6a1, Ssh3, Lgmn, Nt5dc2, Cks2, Gm8615, Mad2l2, Arsa, Mnd1, Scand1, Zfp692,
Rwdd2a, Macrod1, Csrnp1, Eif1b, Fam98c, Il15, Ca9, Mdrl, Cep43, Oas3, Noxred1, Avpi1, Pycr1, Slc25a1, Fzr1, Zmat3, Ralgds, Ap2a1, Gna15, Rogdi, Id3, Gm19710, Mapk3, Plxnd1, Dtx3,
NAT6, Usp2, Nat9, Neil3, Mthfsl, Klf2, Gbp8, Pmm1, Thra, Rnf26, Reep6, Dguok, Acads, Gpx1, Pik3ip1, Smpdl3a, BB182297, Prkch, L3hypdh, Ovgp1, Prkdc, Relb, Stx16, Hyal1, Cln6,
Kdm4c, Hacd4, Fos, Bbof1, Foxred1, A530017D24Rik, Stac2, Cytip, Sema4g, Pck2, Tnfrsf12a, Pfkm, Tesk2, Slc16a7, Adm, Fbxw5, Prex1, Acaa2, Cfap20, Gpr15lg, Zkscan17, Shcbp1l, Kank2, Hoxb5os, Tifa,
Siah2, Rras, Nr4a1, Erp29, Ndrg1, Atxn2l, Cd74, Fdxr, Tmem218, Eno2, Pltp, Igsf8, Mvd, Chtf18, Nr1d1, Cfh, Ing2, Dennd1a, Dhcr7, Gpr155, Sdc3, Dpp7, Ankrd37, Blnk, Galk1,
Gm8801, Sergef, Hpcal1, AI464196, Neurl2, Ift140, Ccng2, Naga, Trp53i11, Rhoq, Fbxw4, Crip1, Selplg, Coq8b, Vegfb, Arsb, Frmd4b, Ang2, Hdac5, Cerk, Amz1, Clybl, Ddb2, Ifi27l2a, Chd3,
Pianp, Mtch1, Insl6, Aldh1l2, Kif21b, Cd24a, Egln1, Uaca, Foxm1, Ptger1, Cysltr1, Pard6a, Lpin1, Aldoc, Ada, Rgcc, Egr1, Kmt5c, Rgl1, Myo1f, Arhgef39, Zfand1, Gm2a, Unc119, D030029J20Rik,
Psrc1, Btbd2, Bbc3, Nid2, Rab9, Bri3, Vars1, Il18, Smim19, Paox, Rnase4, Usp28, Rgl3, Dbp, Hck, Inafm1, Gpt2, Rps6ka5, 2810408I11Rik, Arhgap18, 1700003E16Rik, Dnmt1, Irf7, Katnb1, Egr3,
Lrp1, Usf2, Zfp385a, Isg20, Per1, Plau, Klhl6, Supt3, Pak1, Klf11, Selenbp1, Arsg, Selenow, Ifi203, Gamt, Nlrp10, Soat2, Lemd2, Spaca9, Evl, Ppm1j, Hivep1, Rasgef1b, 9230111E07Rik, Aldh18a1,
Tmem91, Zfpm1, Ypel3, Echdc3, Oas1c, Eefsec, 1700025G04Rik, Recql4, Hmg20b, Hoxb13, N4bp2l1, P3h3, BC022960, Tbc1d22a, Mndal, Cd83, Psmb9, Ctdsp1, Ephx1, Hebp1, Fgd2, Slc24a3, Lhpp, Pald1, Tle5,
Tbc1d32, Paqr3, GM19858, Saa3, Polr3gl, Dcxr, Hdac9, Enkd1, Lrrc75a, Kntc1, Porcn, Speer3, Lsp1, Egr2, Pld4, Serpinb8, Wbp1, Man1c1
